Gene list: BRD-K51683034_-666_HEPG2_6.0_h_10.0_um
Species: Homo sapiens
Database: Harmonizome dataset LINCS L1000 CMAP Signatures of Differentially Expressed Genes for Small Molecules
Set type: small molecule perturbation
Association: gene-small molecule associations by differential expression of gene following small molecule perturbation
Measurement: gene expression by L1000 assay

Increased expression (32):
- PRAME (PRAME nuclear receptor transcriptional regulator)
- AKR1C1 (aldo-keto reductase family 1 member C1)
- POSTN (periostin)
- KDM5D (lysine demethylase 5D)
- CD99 (CD99 molecule (Xg blood group))
- HMOX1 (heme oxygenase 1)
- SERPINE2 (serpin family E member 2)
- TCF12 (transcription factor 12)
- MS4A6A (membrane spanning 4-domains A6A)
- SLC1A4 (solute carrier family 1 member 4)
- FZD7 (frizzled class receptor 7)
- CES1 (carboxylesterase 1)
- DDIT4 (DNA damage inducible transcript 4)
- PLCB1 (phospholipase C beta 1)
- PCOLCE (procollagen C-endopeptidase enhancer)
- RAMP1 (receptor activity modifying protein 1)
- ASNS (asparagine synthetase (glutamine-hydrolyzing))
- TLR4 (toll like receptor 4)
- HERPUD1 (homocysteine inducible ER protein with ubiquitin like domain 1)
- GCLC (glutamate-cysteine ligase catalytic subunit)
- CYP1B1 (cytochrome P450 family 1 subfamily B member 1)
- LGR5 (leucine rich repeat containing G protein-coupled receptor 5)
- AKR1C2 (aldo-keto reductase family 1 member C2)
- TUSC3 (tumor suppressor candidate 3)
- AKR1C3 (aldo-keto reductase family 1 member C3)
- UBL3 (ubiquitin like 3)
- GNAS (GNAS complex locus)
- UGCG (UDP-glucose ceramide glucosyltransferase)
- COL3A1 (collagen type III alpha 1 chain)
- SEL1L3 (SEL1L family member 3)
- RGS2 (regulator of G protein signaling 2)
- PHYH (phytanoyl-CoA 2-hydroxylase)

Decreased expression (43):
- TUBB2A (tubulin beta 2A class IIa)
- CTNND1 (catenin delta 1)
- CA2 (carbonic anhydrase 2)
- TMSB15A (thymosin beta 15A)
- ADGRG2 (adhesion G protein-coupled receptor G2)
- CAV1 (caveolin 1)
- C1orf116 (chromosome 1 open reading frame 116)
- TFRC (transferrin receptor)
- CXADR (CXADR cell adhesion molecule)
- LAMP3 (lysosome associated membrane protein 3)
- GJA1 (gap junction protein alpha 1)
- CXCL14 (C-X-C motif chemokine ligand 14)
- TGFB1 (transforming growth factor beta 1)
- SERPINA1 (serpin family A member 1)
- STXBP2 (syntaxin binding protein 2)
- SLC6A8 (solute carrier family 6 member 8)
- ITGA6 (integrin subunit alpha 6)
- PTGS1 (prostaglandin-endoperoxide synthase 1)
- BSG (basigin (Ok blood group))
- GBP1 (guanylate binding protein 1)
- DNAJA3 (DnaJ heat shock protein family (Hsp40) member A3)
- 1060P11.3
- PXDN (peroxidasin)
- CPE (carboxypeptidase E)
- F2RL1 (F2R like trypsin receptor 1)
- AHNAK2 (AHNAK nucleoprotein 2)
- DHCR24 (24-dehydrocholesterol reductase)
- ADGRG6 (adhesion G protein-coupled receptor G6)
- LAPTM4B (lysosomal protein transmembrane 4 beta)
- NPTX2 (neuronal pentraxin 2)
- TMEM45A (transmembrane protein 45A)
- ARNT2 (aryl hydrocarbon receptor nuclear translocator 2)
- FGG (fibrinogen gamma chain)
- TUBA4A (tubulin alpha 4a)
- CDC25A (cell division cycle 25A)
- ZNF395 (zinc finger protein 395)
- H2BC5 (H2B clustered histone 5)
- SHB (SH2 domain containing adaptor protein B)
- F11R (F11 receptor)
- PRODH (proline dehydrogenase 1)
- SDC1 (syndecan 1)
- SUPV3L1 (Suv3 like RNA helicase)
- DKK3 (dickkopf Wnt signaling pathway inhibitor 3)
